Organism: Homo sapiens
Source: Enrichr library LINCS L1000 Chem Pert
Set type: genes differentially expressed after treatment with a drug or compound
Resource: https://clue.io/

Up-regulated or higher (24):
ADGRB3, AKT1, ALDH9A1, ALDOA, ASGR2, ASPH, ATP6V0C, CDK1, CDKN2D, CLEC1B, CNOT4, COX7A2, CRB1, CRYZ, FAM184A, FOXG1, GATA3, KEAP1, LMO4, MROH9, PLXDC1, PPIG, SIKE1, SMNDC1

Down-regulated or lower (22):
ARHGEF16, ATP2B1, B9D2, CD40, CTRB2, DTNA, EDEM3, FAM234B, GGCX, HAVCR1, HTR5A, HTT, ITGA6, MFNG, MPZL1, NPR2, P2RY14, PPP2R5D, RB1, TBC1D1, TBX10, ZNF148

Gene list: CPC012 VCAP 24H-np-004527-10.0
